# GSE134700_0_v_4_ythdf2_human

Organism: Homo sapiens
Source: Harmonizome dataset RummaGEO Gene Perturbation Signatures
Set type: gene perturbation
Association: gene-gene perturbation associations by differential expression of genes across RNA-seq samples from NCBI GEO
Measurement: gene expression by RNA-seq

wt rnaseq time cell line hela antibody none wild type vs ko rnaseq time cell line hela antibody none ythdf2 (RummaGEO, )

Increased expression (227):
ENTPD2, FOXS1, DYRK1B, MIS12, CHSY3, RNF103, CILP, GPC3, TOP3A, GALK2, PLD2, ITGA2B, PHF13, HIF1AN, PARP2, DPEP1, SUPT16H, TIAM1, ZNF592, MGP, NFATC1, ZNF311, TRPM4, FUT8, OGDHL,
FOXRED2, RGS12, POLDIP3, PIK3R2, SCN9A, SUSD5, NETO2, MTHFD1, EEPD1, CPSF7, SALL1, C2CD4C, SGCB, COL1A1, KHDRBS3, BTNL9, MYEF2, RNF212, SLC25A28, TIGD2, CYP26B1, GPHN, PSEN1, MFGE8, DNAAF3,
LPAR5, TEP1, TSPAN7, FGFR1, PLAT, EPHA5, ACVR1, RTN1, DDX24, ERFE, HAPLN3, EPHB2, METAP1, ENO2, TTC9, IGDCC4, BTBD6, DLST, KCTD12, CARMIL3, ESRRB, CHD6, ZDHHC1, CD68, SUPT7L,
SAMD15, MFAP1, SBK1, PIGO, SLC5A5, CD300E, SYNE3, CYP2R1, HEXB, TMEM74, GAREM1, CRMP1, DISP2, GPR4, COL5A3, KHK, TM9SF1, PCDH7, DHRS7, SLC12A1, PDIA3, BMP5, GPR137C, TADA2A, OLFML2A,
RIMS1, ANKRD10, MSANTD1, VAV1, CDH24, MEX3B, RIMBP3, TLE4, ANKFN1, METTL17, LGMN, RDH11, NOP9, DPF3, CHRNA5, TOX4, EFL1, PGBD1, PMCH, PNMA1, NDRG2, FOLR2, ANKRD36B, SYTL4, GRIK5,
ITGA11, SLC1A4, KLC1, TMED10, CCM2L, CRLF1, WWOX, GALNT15, AGAP2, TNNT1, LINGO2, CSTF2, AKT1, MYO1D, LGR5, TRIM26, MSH6, HLF, C14orf119, TNNI3, ULBP1, CTSV, AP1G2, OPRL1, FANCI,
ZBTB42, ARHGEF40, CYFIP2, EFNA5, PTK7, LAMB3, OSGEP, GOLT1A, PANK2, SRSF4, SMIM10, RAD54L, GNB5, MESD, NXF1, LARGE2, TMEM59L, TSPAN3, ADAMTS5, FLT4, OXA1L, ABHD3, ESAM, HDGFL3, ULK3,
NANOS1, CHKB, DIO2, GALNT18, TMTC4, SETD3, SFXN3, CALML4, MYORG, CPZ, PLXDC2, SLF2, FAT4, IGF2, C3orf70, ABCA8, BAIAP3, CSTF2T, NR2F2, LSR, SRSF5, RYR1, MRAP2, PARP6, ROBO3,
ACOT2, TPPP3, CDAN1, FLRT2, CLMB, MAPK1IP1L, ADPGK, GPRIN1, COX15, TMEM63C, MOV10L1, MINAR2, OLFM2, RNF214, TNFRSF10D, B3GALT1, SLC37A4, PNMA6A, CFDP1, LCMT2, WHAMM, PDGFRL, UPF3B, SLCO1C1, CSDC2,
GMPR2, PCK2

Decreased expression (275):
ABCB11, ACTA2, ADAM33, AGK, AKR1B10, ALPK2, ALPL, ANAPC7, ANKH, ANO2, ANXA8L1, APOL6, ARIH2, ASB9, ATP13A5, ATP5F1B, ATP6AP2, ATPSCKMT, BAIAP2L1, BORCS5, BRD1, BRD9, BRIX1, C1R, C1S,
C3, C4A, C4B, C5, C5orf22, C5orf34, CACNA2D3, CALD1, CALU, CASP1, CBLL1, CD83, CDH12, CEP72, CHRDL2, CLTRN, CMBL, CMTM6, CNTNAP4, COG5, COPG2, CPA4, CS, CSAG1, CSAG3,
CSNK1E, CTPS2, CUL1, CYP11A1, CYP4B1, CYP51A1, DAZAP2, DDO, DDR2, DNAJC2, DNAJC21, DROSHA, DTX3L, DTX4, DUS4L, DYNC1I1, EIF2AK1, EIF2S3, EIF4G1, EIF4H, ERCC6L, ESYT2, EVPLL, EXOC3, EXOC4,
FAM120C, FAM171A1, FAM171B, FASTKD3, FOXD4L5, FRAS1, GABRA3, GAGE12C, GAGE12D, GAGE12E, GAGE12F, GAGE12H, GAGE2A, GAGE2E, GNL3, GNL3L, GOLPH3, GRIK4, GSDMC, GSDMD, GSN, GTSF1, HDX, HOXA7, IDH1,
IFI16, IL1R1, INHA, INSL4, IQSEC2, IRF2BP2, ISCU, KATNAL2, KCNJ13, KDM5C, KICS2, KLHDC10, LDHD, LGALS8, LINC02610, LRIG3, MAGEA12, MAGEA3, MAGEA6, MAGEB2, MAGED1, MAGT1, MANSC1, MAP4, MAPK4,
MARS1, MCTP2, MED10, MFF, MKRN1, MLLT11, MMP23B, MRAS, MRO, MRPS30, MSN, MSRB3, MTRR, MUC13, MX1, NADK2, NAMPT, NCALD, NGLY1, NINJ2, NKD2, NLRP4, NPL, NSUN2, NTN4,
NUB1, NUP188, OAS3, OSMR, OTULIN, OXCT1, PAIP1, PALM3, PARP12, PARP9, PBDC1, PCDHB16, PCDHB5, PDCD6, PDE12, PDHA1, PFKFB2, PFKM, PGK1, PHF8, PHKA1, PIK3C2B, PIP4K2C, PLEKHG4B, PM20D1,
POLR3B, PPARG, PPM1H, PPP1R3F, PRKAA1, PRKCB, PSMB8, PSMB9, PTGS1, PTK2B, PTN, PUS7, PYROXD1, QPCT, RARRES2, RBM28, RIMOC1, RINT1, RNF24, RNF41, SCARA5, SCGB1D1, SDHA, SEC14L3, SLC12A8,
SLC1A3, SLC25A13, SLC25A20, SLC35B3, SLC35B4, SLC41A3, SLC44A3, SLC6A19, SLC6A3, SLC9A7, SLTM, SMARCA1, SMARCC1, SMKR1, SNX12, SNX7, SP140L, SPARC, SPMIP4, STAT3, STC1, STK17A, STOM, STX6, SYNPO,
SYPL1, SYT13, TAF1A, TAF9B, TARS1, TCAIM, TENT4A, TENT5C, TFB2M, THEM4, TIMELESS, TLR3, TM7SF3, TMED4, TMEM120A, TMEM168, TMEM248, TMEM267, TMOD4, TNFRSF1A, TNPO3, TPTE, TRAFD1, TRIM38, TRIP13,
TSEN2, TTC39C, TXLNG, UBA1, UBE2H, UBE3B, UBE3C, ULBP2, UNC5D, USP42, VAMP4, VAV3, VDAC2, VTN, VWF, WDR70, WNT5A, YTHDF2, YY2, ZBTB35, ZDHHC21, ZNF185, ZNF525, ZNF736, ZNF862

Study: GSE134700
Link: https://rummageo.com/term-search?q=GSE134700
